Compound: dexverapamil
Species: Homo sapiens
Database: DSigDB
Evidence: expression signature from Connectivity Map microarrays

Down in MCF7 cells (326):
TDG, ARHGDIA, IDS, PIR, PLOD2, PHTF1, YTHDF3, MYO6, SLTM, DCPH1, SRSF4, CDH1, PHLDA2, KRAS, LOC100093631, KPNA2, TM9SF4, HPCAL1, TBPL1, SEC23B, UBR5, TMEM259, TBL2, UBE2J1, MRTFB,
ATMIN, PSMD12, RNF138, KIN, WDR47, NUDT4, SLC7A1, PIK3R1, MRFAP1L1, HNRNPD, SMARCA4, PNMA1, PRNP, TCFL5, CALM2, CCT2, SMC4, MAP2K3, NBN, SRP9, KLC1, CSE1L, GTF2IP1, RBM8A, CA2,
MOAP1, RAD23B, RRM2, CCNC, DPH3P1, SERBP1, CSNK1A1, UBP1, CALM3, DARS1, RRAS2, PBK, CUL3, IDH3A, UPF3A, ARFGEF1, LARP1, TBL1X, GTF2I, DAZAP1, RRP1B, MSH6, TPD52, ECPAS, ELAVL1,
TFDP1, CD164, RAP2C, NAP1L1, DHX9, DERL1, TSC22D2, SMS, AGFG1, SMC1A, SFPQ, ATP6V1A, QKI, PICALM, H2AZ2, SRSF1, TAF7, DDX18, AASDHPPT, SPTLC1, HSPA9, PRKAR1A, XPO1, COPA, WAPL,
ADO, NACC2, DCP2, STAG2, SENP6, GFPT1, RANBP9, CAND1, TOMM20, SDF4, MTA1, RAD21, MYBL1, LOC100996792, TSPYL1, CCDC47, HIF1A, ERBIN, MTO1, OSBPL8, LAMC1, MAPRE1, PALLD, PPP2CB, ATR,
MAX, HS2ST1, CPNE3, PPIG, ZBTB1, MCM4, C5orf22, PCMTD2, RAN, TMPO, EFR3A, NUP153, PLSCR1, ZFAND5, ADNP, ZWILCH, NT5C1B-RDH14, UBE2G1, YWHAB, RBM12, TRRAP, SON, ATP1B1, NPTN, SS18,
HMGN4, IGF1R, CAPRIN1, SCP2, TBC1D9, REV3L, GNL3L, PAK2, NDC1, FBXO21, SART3, TDP2, HSPE1-MOB4, USP10, CCDC6, KLF4, NAA35, PAWR, CCDC22, DDX3X, HLTF, EIF2AK2, PRPF18, CEP350, RCHY1,
ISOC1, NFATC2IP, AMD1, WSB2, RBM3, ANK3, RAB2A, MAP7, USP16, CPSF6, CDC50A, PPP3CA, NUDT4B, EED, ARPP19, PRKDC, NAA15, MAD2L1, CALM1, AQP3, MAPK1IP1L, FASTKD3, PXN, MTDH, HMGB2,
IER5, ACTR3, CNIH1, HSPA1B, MOB4, ARHGAP29, ADAM9, PTPN11, PRP4K, NOC3L, PAPSS2, ILF3, CHERP, PTP4A2, SCARB2, CDC6, MBD2, ORC2, MIR636, FAM20B, TJP1, OBSL1, CHMP2B, CEP68, SPTSSA,
HNRNPH3, HIPK1, TGIF2, ARMC1, SEC24B, EIF3A, SRSF7, SLBP, RALBP1, RBM28, MTHFD2, CCDC59, P2RX5-TAX1BP3, PKP4, CDK19, IVNS1ABP, RDH14, SAC3D1, FBXW2, PNRC2, ADGRG6, RFC5, KNOP1, MARCKS, SLC39A6,
TCF7L2, ABI1, NDFIP1, PLS3, AVL9, U2SURP, GALNT1, TSN, MAP3K7, ADAM10, TAF11, TMX1, CAMSAP2, PAPOLA, RAB21, SPTLC2, CTBP2, ARFGEF2, RANBP2, UBXN4, TOB1, GORASP2, ELP1, GSE1, CDC23,
EIF5, ICE1, HSPA1A, ARIH1, DENR, NUP62, PRKRA, TAX1BP3, SRRM1, SYNCRIP, FMR1, TWF1, PNN, BRIP1, UBE2E3, DLST, PELO, EBAG9, SRPK2, ZNF217, HAT1, SERP1, THOC2, PREPL, ATF1,
PAK1IP1, STX16, STK25, NETO2, TJP2, SEPTIN2, UBQLN2, EXOC5, MCL1, RC3H2, ZBTB11, PRKCI, MCFD2, ANP32E, RTN4, APP, GINS1, SEC23A, RCOR1, LYPLA1, CHD1, PAFAH1B1, SCAF8, GCH1, SRSF2,
RNF6

Up in MCF7 cells (40):
BARX1 CACNA1A CLDN5 COX5B CPLX3 CYP2D6 DNAJB5 EBP EDA EEF1D EGOT EIF5A FAM149A GFRA2 GNG7 H3-3A HIF3A HOXB8 LARGE1 LIMD2 LINC00273 MRPL41 NPY6RP NT5DC3 PBXIP1
PDIA2 PKLR PRB1 RAX RMND5B RPL14 RPL27A RPL38 RPLP2 RPS10 RPS11 SGCA TAS2R13 TCF3 ZNF287
